Organism: Homo sapiens
Source: Harmonizome dataset GEO Signatures of Differentially Expressed Genes for Gene Perturbations
Set type: gene perturbation
Association: gene-gene associations by differential expression of gene A following perturbation of gene B
Measurement: gene expression by microarray

Increased expression (219):
ABCA6 ABCB5 ACAA1 ACSL6 ADAM12 ADGRL3 ADIPOQ AGTR2 AIMP1 AKR1C2 AKR1C8 ALOX5AP ANKS1B APLP2 BICC1 BMP4 BNIP3L BTF3 C3AR1 C9 CACNA1C CCDC102B CCNA2 CD180 CD46
CDH11 CDH2 CDK2AP1 CFH CHGB CLMP CPVL CRCT1 CTIF DCLK1 DCN DDX18 DDX27 DDX46 DESI1 DHX9 DIAPH3 DNAJC18 DOCK10 DPYD DSEL DYNLT2B EBF1 EGFL6 EIF4A1
ENPP2 EPCIP-AS1 ERBB2 ETV1 EVI2A EYA1 FAM117A FAM186B FFAR4 FGB FLI1 FMOD FOXA1 FOXE1 FPR1 FRMD3 FUT4 GEMIN5 GFPT2 GIMAP5 GNG11 GPR20 GRAMD1B GSDMC GUCA1A
HOXD12 IFI44L IGFN1 IGHMBP2 IL1R1 IL33R IL6 KCNG4 KCNJ16 KCNK2 KIF9 KLRC4-KLRK1 KRTAP19-8 KRTAP5-5 LAMP3 LAPTM5 LIFR LINC01446 LINGO2 LRRTM1 MGAT1 MICU3 MMP16 MNT MRS2
NDUFB11 NEBL NEK8 NEMP1 NFE2L2 NHERF1 NR1H4 NR2F1 NRP1 OR2B2 PABPC5 PAK3 PCDHB11 PDE6B PDK4 PGLYRP4 PHF23 PIP PLA2R1 PLAAT3 PLAC8 PLEK PLXDC1 PLXND1 PNKP
POC1A POMT1 PPARG PRLR PROS1 PRR16 PRSS23 PRSS33 PRSS57 PSMD10 PTGFR PTPRJ PTPRN2 PXMP4 RABEP2 RALBP1 RBM33 RBP4 RELA REPS2 RERG RGL1 RIF1 RNF151 RO60
RPL17 RPL36AP40 RPS20P27 RPS3A RTL3 RTN1 SASH3 SCN9A SCRN3 SELENOP SEPTIN7 SEPTIN9 SERPINA1 SERPINB6 SERPINE2 SERTAD4BP SIGLECL1 SIPA1L2 SIRT3 SLC13A5 SLC16A6 SLC25A15 SLC41A1 SLC4A1 SLCO2A1
SLIT2 SMOX SNAP25 SNORA6 SNORA62 SNORD1C SNORD42B SNORD8 SP5 SPARC SPO11 SRD5A1 SRGN ST3GAL5 STC1 STRN3 SULF1 SULT1B1 SUMO2 SUN5 SUPT5H TBL1X TEDDM1 TFAP2C TFPI
TGFB2 TGM2 TLR4 TM2D2 TMEM156 TMPRSS7 TNFRSF11A TPGS2 TWF1 UBALD1 UBE2Q1 USF3 VPS33A WIPF1 WNT5A XPR1 ZBBX ZEB1 ZNF541

Decreased expression (247):
SLC35F1 SPANXD DAPP1 LIMA1 STAB2 PDGFD HOOK1 LAD1 TEKT2 TRIM29 PLD5 SERPINB3 ESRP1 CDH3 RTP2 KRT6B SFN TACSTD2 ELOVL7 LIPG TRAF3IP3 DENND2C FGFR2 KRT10 GJB5
FXYD3 OR10T2 PRSS12 BDKRB1 SCEL RAD52 KLK15 FOLH1 KLK7 KRT14 DSC2 SLPI SYTL3 FLRT2 H3C11 KCNJ15 STXBP2 DSG3 MIR193A LAMC2 AP1M2 POLR2B HSP90AA4P PCTP BRD7P3
A2ML1 RAET1E KLF7 CLDN7 CTSV PSTPIP2 NECTIN1 CMKLR2 PI3 MOB3B ZNF204P RGS2 RSAD1 YJEFN3 GRK3 RNF32 IFNL1 PLEKHB2 GRB14 SCD5 ST14 NFIC PTPN13 PGAM5 SRGAP3
LOC100131581 PTPRZ1 GRHL3 CNOT7 FRMD4B ZNF165 ENDOU DAB1 GSDME SPRR1B CLDN1 PRKCZ RND1 PRORSD1P USP34 CPO HIVEP2 RASEF HOMER2 GRAMD2B CLCA2 COL17A1 ZNF750 CHD1 DSG1
SACK1B RASSF9 NIPAL1 NUDT22 ZNF260 RPS20 ERVW-1 CCND2 PRKCH RAPGEF5 KLK10 FRMD6 ENTREP2 SLC17A2 CLEC12B POF1B MTSS1 TNFRSF11B IGFBP7 PADI3 TTLL9 SERPINB2 SHANK3 TMEM14EP SAT1
SLC1A2 CDH1 COX6B1 COBL CCDC80 MYO1D EXPH5 SERPINB13 CALB1 CNOT1 KCNJ13 CST5 TLL1 ANK3 TGM1 RNF152 CSTA OR4C13 MTTP FAM180A PHF7 IL20RB BAMBI COBLL1 CCDC54
RAG2 CDK1 SERINC2 DHRS1 ZBED2 INPP5D ITGB6 PTF1A MAP7 SLC7A11 TNFAIP3 EDN1 ARID4B KRTAP10-3 DUOX2 DHX16 LAMB3 CA12 MYO5B PATJ FAP FAT2 LOC100130876 DDX31 CCL28
TRIML2 LMAN1L PLTP C1RL SLC16A2 OCR1 ZRSR2P1 ANKDD1A CD24 RNF39 SPRR1A TMEM223 PODXL2 ATP6V1E1 CIBAR1P2 AZGP1 COL4A3 RHOBTB2 GPAA1 CYP4F11 GCNT3 NRG1 IGF2BP1 RNF125 CYP46A1
TC2N CYB561A3 S100A14 FLRT3 NECAB2 RPS19BP1 IL1RN MPZL2 XDH TP63 SMARCAL1 DLGAP1 CD8B KRT17 CLHC1 JUP MLLT10 TAPT1-AS1 MLYCD GAPT SRF DOCK8 SVEP1 CELF6 GPR87
EPB41L4A SACK1D COPS9 IFIH1 CWC22 MFAP5 NMT1 IRF6 SPRR2A LOC100132005 CA2 VGLL3 TANC2 SPAG4 SLC16A9 HBEGF ABCA12 DSC3 RNF144B SPRR3 GBP4 TIMP3

Gene set: HER2_OE_GDS4763_331_human_MCF10A - immortalized breast epithelial cell line
Study: GDS4763
Link: http://www.ncbi.nlm.nih.gov/geo/query/acc.cgi?acc=GDS4763
